Organism: Homo sapiens
Source: DSigDB
Evidence: expression signature from Connectivity Map microarrays

Down in PC3 cells (74):
CCL5, UTP14A, IFT74, DYNC2LI1, ZNF81, PBRM1, RNASE2, BRAP, LLGL1, MAD1L1, RBPMS, CEACAM1, IL2, APOBEC3G, CC2D1A, PBOV1, DMP1, FGFR2, ZC3H7B, MAP1A, ID4, SCAND2P, MMP16, PTGER3, HAB1,
PLK4, SNAP23, FKBP5, NRP2, MUC5B, KCND3, BAZ1B, XYLB, GABBR2, SSX1, ZMYM5, ONECUT2, SIX3, ABO, CYLC1, SNAPC5, TFAP2A, LILRB2, SAMD9, MAGI2, PRB1, IL1RN, SLC6A1, ALDH3B1, SLC11A1,
BTF3P11, BTN3A3, FLT3LG, EEA1, DNAJB12, ZNF124, MYL9, EVI5, FYB1, PDX1, LOC57399, PDE12, CDH6, ADAMTS2, NRG1, NLGN1, GRM8, SPANXB1, RPGR, SETD2, TF, LOC202181, HMGB1P17, POLH

Up in PC3 cells (6):
DDX51, JAG2, TARP, SOX15, POLL, ERAP1

Compound: imidurea
